# Chlamydia trachomatis_human_A2EN (Human endocervical epithelial) cells_GSE54336_microbe:270

Organism: Homo sapiens
Source: Enrichr library Microbe Perturbations from GEO
Set type: genes differentially expressed after infection
Resource: http://www.ncbi.nlm.nih.gov/geo/

Up-regulated or higher (342):
ACVRL1, GPR52, BMP2, IQSEC3, LY6G5C, ETV2, DEPDC1, EDN1, ASIP, TIAM2, IL18RAP, NEDD9, SCYL2, NOCT, FGF21, ENTPD5, ICAM1, CDR1, OR2C1, CD244, FGL1, IL11, SPTBN5, CCNK, PTX3,
NR4A1, AKAP3, DKK4, SLC22A13, SPINT3, LINC00563, KRT2, CXCL10, SSH1, SLC6A7, DNAH17, LINC00652, DUSP1, GAS8-AS1, CRYBB3, EPB41L5, FOSB, LGALS7B, IL18R1, MAFF, ABL2, FBXL8, UGCG, GPNMB, BDNF,
LRIG2, SUSD6, PLG, NCAM2, GABRP, IFIT3, STARD13, CYP4A11, CDH17, TNFSF15, SELL, INSIG1, DNAH6, RAMP3, CXCL1, CR2, SMAD7, TLX1, DUSP2, HTR1F, AICDA, IL1B, AMPD1, ENPP2, FOXA1,
URGCP, TXLNG, ADGRE3, HBEGF, NME8, DAB1, LOC100507424, OSR2, SCN4A, CIDEA, PRDM1, KCNN3, ALAS2, CALCRL, TNFSF11, TAC3, CDK6, OR1G1, KLHL4, NTF3, PRRG4, MAMLD1, CATSPERG, CXCL8, FILIP1L,
ATAD5, KRT34, LOC100507397, AGBL2, GPRASP1, JUND, FRAT1, ADAM11, PDE11A, FGF14, TANC2, CCN2, ERC2, FFAR2, CARTPT, TACR2, ASGR2, RGS2, COA7, EFHD1, DUSP5, TREM2, NFKBIA, EPHX3, SLC19A4P,
BACH1, AQP7, GPR88, MYH13, RNF19B, AVPI1, ZNF770, VPREB1, GABRQ, CEMP1, BEND5, OR5V1, PLAC4, SRD5A3, IFNA13, DOK5, SLC6A12, C1QB, CNKSR2, PCDHGA1, HNF4G, CLCA1, PTH2R, KLHL24, CFHR5,
PLK2, ITGA9, CER1, LOC100130741, TREX2, BTNL2, VNN1, PRPH2, TCP10L, CLIC3, ADAMTS6, SLC1A1, COBL, GUCY1B2, CSF2, KLF1, HSFX2, SLC2A4, GNAT3, IL1A, EFNA1, AMOTL2, P2RX1, NUAK2, DEFA4,
TM4SF4, KIT, SOWAHC, HYAL1, INHBA, SLC18A3, MAP3K8, PPP4R4, CCN1, MTUS1, ADAMTS9, NAB1, RND3, LRRTM2, TCP10L3, ELAVL4, ITM2A, AOC3, AZGP1P1, H2AC17, RFNG, FCGR1CP, SERPINC1, CDKN2B, NEUROD1,
DENND6B, APOD, ATF3, TP53TG3B, PTTG2, RNF19A, RTP4, S1PR2, IK, CCNT1, ALOX15B, BIRC3, DNAJC22, ADRB2, GRM6, TSGA10, C3orf18, GOLIM4, CD207, IL6, ZBTB38, CD177, PPY2P, SCRG1, ALX3,
ERCC4, RBMS3, HCAR3, RNF6, CDK12, JUN, SLC14A2, CYFIP2, GRIA4, NR4A2, PEX5L, SINHCAF, IL10RA, FSCN3, CTF1, TNFAIP3, MTNR1A, HPD, MYH7, PLIN2, PLAC1, PIM2, ACKR2, TLR4, EDA2R,
SEC14L5, GABRE, PPP1R15A, C1S, CLDN1, KCNJ8, SLC38A3, TAS2R3, CDKN2A-AS1, WNT2B, DCSTAMP, SCN1A, BEAN1, TYROBP, NUDT7, LGI1, HLA-DQB2, CPA2, GGTLC2, CXCL2, ADAMTS1, SLC30A6, KCNIP1, PAGE1, APOL5,
GRIK3, IL23A, AKIRIN2-AS1, LCT, BCL2A1, CLEC7A, MYH7B, HOXC13, RSAD2, H2AJ, NALF2, ZNF137P, DUSP10, CCL20, NRIP2, CFI, C3orf52, APOBEC2, IL36G, FCN3, FOS, PTGS2, PENK, ASH1L, FSHR,
ST6GALNAC5, MAPK8, RHCG, PDE8B, ITGAX, ALOX12P2, HBE1, CTSK, ACKR5, UPB1, SEMA3G, CYLC2, KIF21B, FLJ23519, LIF, HSPB3, IL17B, GEM, DLG2, NOD2, SGK1, PHOX2B, FOXE3, IL24, TM6SF2,
RAB11FIP4, ELOA-AS1, PLP1, SCT, SSTR5, CCDC68, TBR1, HTR1B, COX7A1, KRT20, MSC, IGFBP1, CXCL3, CLCF1, IL10, GABRA1, MYL1

Down-regulated or lower (258):
TNNC1, EN1, ZNF302, RFX1, PRMT7, MFAP2, C1orf56, IBA57, CUX2, LRRC15, SOAT2, CDK5R2, PNOC, CNTN2, ZNF37BP, SOAT1, KHDC1L, LOC100287387, ZNF107, RASGRP1, MOCS1, RNF125, LGR4, LINC00342, PSCA,
PIGR, TRAPPC13, NEU2, CNIH3, ELAC1, PPY, PIGQ, MEP1A, SERPIND1, HPGDS, MGAT4A, PDZRN3, RANBP6, RPS10, ACTL7A, MST1L, GPR65, FBXO40, AGO4, IGKV1D-8, IFNG, ZMYND10, UCN, ZNF350, SSPN,
ESPN, SAR1B, CARD9, SCUBE2, ZNF652, MAGEA4, KRT8P12, KCNH1, MYO1F, INSL6, PKD2L2, GPR22, MMP26, DDX3Y, THAP3, DRD5, ANKRD7, BCHE, ZNF767P, APOBEC3A, RAG1, USP19, IRGC, DOCK3, COLGALT2,
ZFP30, CSN3, TNNI3, CCDC102B, ZNF239, SP1, OR3A1, GFM1, PDE6A, TNNI2, GRIA2, RPS2P45, PLCG2, ZCWPW2, BRIP1, SOCS7, SETMAR, NMUR1, CARF, TSSK1B, RPS4XP6, OMP, BTF3P13, GABRB3, PIWIL1,
DLG4, AKR1C4, LTC4S, MAB21L2, HSF2, RWDD3, KCNE1, GRAMD1C, SHANK1, IFT140, SLITRK2, TAS2R7, EHHADH, SLCO1B3, PRMT3, CLPX, ALPL, FLJ13224, RNASE6, CYP39A1, PLEKHG6, PIK3C2G, SACK1E, DENND1C, FKRP,
MYH9, IKZF4, GVINP1, DDX6, GAST, PLA2G2D, PDGFRB, CRYBA1, SAMD14, PLA2G1B, VN1R1, GGTLC1, PKD2L1, FKBP6, THNSL1, LY6D, MAP3K6, TRAPPC11, UCP1, GPR39, MARCHF1, OBP2A, GABRA3, KLRC4, GBX2,
ACSL4, CLDN8, ADAM23, SCN5A, ITGA1, IFNA5, TLR3, BCOR, PSPN, CBARP, PMCHL1, PYGM, MATN3, UBBP2, XAB2, HDAC11, CSF1R, CALY, DMRT1, YIPF4, SLC2A10, E2F2, CFD, PLA2G15, ACADSB,
TRPC3, CACNA1S, FBN2, LMBR1L, BTN1A1, NKX6-1, MEOX1, ZNF345, GK, PDE6G, CTSG, PTPN13, HUNK, BANK1, ADGRF1, SLC4A8, PCSK1, PDYN, IGLV2-11, LINC00260, CRCT1, ATG2B, VAMP2, NEUROG1, MED23,
SPRR2C, MSTN, DUX5, PCDHA6, TMA16, FAM131B, HCRT, SSTR1, CNTN5, SLC6A14, ELANE, GTPBP10, PKD1L1-AS1, DUSP26, TNFSF12, MNDA, GUSBP3, ZNF440, H2BC15, ADORA3, SORBS1, SLC66A1, LRP1B, NKX2-2, ZSCAN26,
PPFIA4, PATJ, IL12A, KCNK12, CPB1, POLI, ADAMTS5, SLC9A7, CD33, PLEKHA4, TTR, NEUROG3, AZI2, BLNK, C1orf159, SLC16A3, CHL1, XKRY, LOC100509911, RCBTB1, COL6A3, FXYD6, TTI1, KCNK3, MAP6D1,
FBRS, EGR3, PCDHB12, LOC441204, LOC100420758, GNG13, LOC100510692, KAT2B

Study: GSE54336
